Set: MBD2
Organism: Homo sapiens
Source: Harmonizome dataset CM4AI KOLF21J CRISPRi Gene Perturbation Atlas
Set type: gene perturbation
Association: gene-gene perturbation associations by differential expression of gene A following perturbation of gene B
Measurement: gene expression by RNA-seq
methyl-CpG binding domain protein 2. DNA methylation is the major modification of eukaryotic genomes and plays an essential role in mammalian development. Human proteins MECP2, MBD1, MBD2, MBD3, and MBD4 comprise a family of nuclear proteins related by the presence in each of a methyl-CpG binding domain (MBD). Each of these proteins, with the exception of MBD3, is capable of binding specifically to methylated DNA. MECP2, MBD1 and MBD2 can also repress transcription from methylated gene promoters. The protein encoded by this gene may function as a mediator of the biological consequences of the methylation signal. It is also reported that the this protein functions as a demethylase to activate transcription, as DNA methylation causes gene silencing. Two transcript variants encoding different isoforms have been found for this gene. [provided by RefSeq, Feb 2011] (NCBI Entrez Gene Database, 8932)

Increased expression (266):
PTPRQ DCAF4L1 DDO NOD2 SLC25A45 GJB3 PAX2 PAX5 SIGLEC5 CIITA GIMAP8 C11orf86 GLUD2 MGAM2 PGAM4 RS1 RAET1G NTRK1 CFHR5 CD5 CLEC12A USP26 SLC26A4 SERPINA11 SPAM1
PLIN4 BIRC3 SFTPD TNS4 CPLX1 TMC8 SPHK1 MPP4 EVPL SLC22A9 HES2 PCDHGA12 KRTAP4-3 TSHR CD22 LGALS9 PTGS2 CAPS SPNS2 GPR183 OCSTAMP PRSS36 HIPK4 NPIPA8 GNRHR
MUC22 FAM216B GRIN2C CORO6 PITX1 SPMAP1 CBY2 TMEM273 WDR97 CCN5 TMEM271 IRAG2 ARX GBP3 SAPCD1 AVPR1A CLDN16 GARIN6 CFAP107 ACP4 SPEGNB EXOC1L LRRC8C-DT ANKRD42-DT DUSP13B
PRRT1B H3C13 CTXND1 H4C12 SMIM31 EZHIP ADGRG3 SPATA31C2 FIMP1 PGA5 C9 ATP2B3 CLDN22 GJD2 SPDYC KCNT1 MIA AWAT1 CALCA OLAH FMR1NB LRRC72 SOAT2 PLCZ1 CEACAM8
SLC2A7 TMPRSS3 BDKRB2 ZNF441 SPATA25 SPATA22 OR7D2 LTF TINAG CLEC3A ANKRD30A CLCA1 PLA1A CYSLTR1 GRIN3A ALOX5AP NTSR2 RUFY4 CALML6 IFIH1 LPAR5 PLGLB1 FLG2 TBX1 CYP2C19
CHRM4 TTC16 SLITRK1 SLITRK2 CMPK2 GRIN3B GNG8 KCNN4 SMKR1 ERICH4 OR56A1 PLET1 NOX3 GLOD5 CXCR2 ANKRD61 TAF7L LRRC43 CMTM5 SERPINA6 DRD5 SMIM22 LRRC32 TTC9B RSPH10B
DUSP28 PTGIR SPEF1 DKK1 CTSF AOC1 IL17B GFRAL RAB7B INCA1 GPR179 CDCP2 KIF19 NLRP9 ICAM5 C11orf42 IRX4 ADAP1 CD226 ICAM2 GOLGA8H CAPSL F13B AHSG ZIM2
CYP3A43 ACSBG2 TICAM1 TGM7 AMN ZC3H12D ST18 GREM1 PTCRA GPRC5D HTR1B ANGPTL7 LYZ ATP2B2 GRIK3 ACE ZNF653 SCN7A MUSK PROM2 TMEM100 LEKR1 NLRP2 PRR22 CCR9
SLC35G1 KIF16B ISCA1 HTR1F ALDH5A1 BACE1 ZNF92 EXOC7 CDCA8 SRC CNTN2 RBM8A BOD1L1 BCAP31 UBE2R2 ILRUN SDF4 ACSF3 DHRS13 KAT6A PRRT2 ANKRD18B SLC15A3 NDE1 DENND2B
ADAMTS15 OLFML1 POMK ZNF324B KLHL6 INCENP ALOX12B EEF2K CUTC MYOZ1 GDI1 SRCIN1 ARSJ ZFX ACAT1 SEC22C MYOM1 KDM5A CCND3 EMP2 CBLL1 HUWE1 GPATCH2L TOR1B GPR173
ZNF682 HSF2BP NFS1 BST2 PIP5K1B RBP7 CELSR2 GRHL3 DSCC1 RIPK2 PHF8 RAB4B ZFR BMERB1 BMPR1A XPO7

Decreased expression (122):
- MRPL53 (mitochondrial ribosomal protein L53)
- WNK4 (WNK lysine deficient protein kinase 4)
- IZUMO3 (IZUMO family member 3)
- SPMIP9 (sperm microtubule inner protein 9)
- TRAF3IP3 (TRAF3 interacting protein 3)
- SPDYE2B (speedy/RINGO cell cycle regulator family member E2B)
- GJB7 (gap junction protein beta 7)
- PADI2 (peptidyl arginine deiminase 2)
- ERAS (ES cell expressed Ras)
- MYO7A (myosin VIIA)
- CD48 (CD48 molecule)
- PRSS50 (serine protease 50)
- ANKRD62 (ankyrin repeat domain 62)
- GZMM (granzyme M)
- RBP4 (retinol binding protein 4)
- LRRTM2 (leucine rich repeat transmembrane neuronal 2)
- RNASE1 (ribonuclease A family member 1, pancreatic)
- ECEL1 (endothelin converting enzyme like 1)
- HORMAD1 (HORMA domain containing 1)
- BTLA (B and T lymphocyte associated)
- RFPL2 (ret finger protein like 2)
- ARSI (arylsulfatase family member I)
- ADAMTSL5 (ADAMTS like 5)
- SLC28A2 (solute carrier family 28 member 2)
- LONRF2 (LON peptidase N-terminal domain and ring finger 2)
- IDUA (alpha-L-iduronidase)
- MPL (MPL proto-oncogene, thrombopoietin receptor)
- PCDHB9 (protocadherin beta 9)
- ITIH4 (inter-alpha-trypsin inhibitor heavy chain 4)
- OR2AG2 (olfactory receptor family 2 subfamily AG member 2)
- C1QL3 (complement C1q like 3)
- FAM186B (family with sequence similarity 186 member B)
- NIBAN3 (niban apoptosis regulator 3)
- REP15 (RAB15 effector protein)
- IMPG1 (interphotoreceptor matrix proteoglycan 1)
- FAM107A (family with sequence similarity 107 member A)
- ELFN2 (extracellular leucine rich repeat and fibronectin type III domain containing 2)
- ERICH6B (glutamate rich 6B)
- PRH2 (proline rich protein HaeIII subfamily 2)
- RTBDN (retbindin)
- INSM1 (INSM transcriptional repressor 1)
- SAXO4 (stabilizer of axonemal microtubules 4)
- CALY (calcyon neuron specific vesicular protein)
- CHCT1 (CHD1 helical C-terminal domain containing 1)
- SERTM2 (serine rich and transmembrane domain containing 2)
- ALOXE3 (arachidonate epidermal lipoxygenase 3)
- F5 (coagulation factor V)
- KREMEN2 (kringle containing transmembrane protein 2)
- PCDHGC3 (protocadherin gamma subfamily C, 3)
- SOX7 (SRY-box transcription factor 7)
- SOX8 (SRY-box transcription factor 8)
- COQ7 (coenzyme Q7, hydroxylase)
- ABLIM1 (actin binding LIM protein 1)
- LOC102723564 (E3 ubiquitin-protein ligase HERC2-like)
- GYPE (glycophorin E (MNS blood group))
- NR1D1 (nuclear receptor subfamily 1 group D member 1)
- SLC30A10 (solute carrier family 30 member 10)
- MID2 (midline 2)
- KIF25 (kinesin family member 25)
- SLC30A6 (solute carrier family 30 member 6)
- MBD2 (methyl-CpG binding domain protein 2)
- ZNF594 (zinc finger protein 594)
- PDE11A (phosphodiesterase 11A)
- LXN (latexin)
- ZNF684 (zinc finger protein 684)
- PORCN (porcupine O-acyltransferase)
- PGAP4 (post-GPI attachment to proteins GalNAc transferase 4)
- EGF (epidermal growth factor)
- DYNC2LI1 (dynein cytoplasmic 2 light intermediate chain 1)
- TMEM123 (transmembrane protein 123)
- TMEM233 (transmembrane protein 233)
- EID2B (EP300 interacting inhibitor of differentiation 2B)
- ZNF654 (zinc finger protein 654)
- BCOR (BCL6 corepressor)
- GK5 (glycerol kinase 5)
- CACNG7 (calcium voltage-gated channel auxiliary subunit gamma 7)
- LRRC17 (leucine rich repeat containing 17)
- USP18 (ubiquitin specific peptidase 18)
- ANKRD33B (ankyrin repeat domain 33B)
- ZDHHC11B (zDHHC palmitoyltransferase 11B (putative))
- GPR27 (G protein-coupled receptor 27)
- COL8A2 (collagen type VIII alpha 2 chain)
- MYO15A (myosin XVA)
- TMEM200B (transmembrane protein 200B)
- PADI4 (peptidyl arginine deiminase 4)
- FOXO6 (forkhead box O6)
- SEC14L6 (SEC14 like lipid binding 6)
- TIE1 (tyrosine kinase with immunoglobulin like and EGF like domains 1)
- ZNF383 (zinc finger protein 383)
- POGLUT3 (protein O-glucosyltransferase 3)
- RFK (riboflavin kinase)
- ACAN (aggrecan)
- SCUBE1 (signal peptide, CUB domain and EGF like domain containing 1)
- TEF (TEF transcription factor, PAR bZIP family member)
- SPOCD1 (SPOC domain containing 1)
- FANCD2OS (FANCD2 opposite strand)
- RGS5 (regulator of G protein signaling 5)
- LIMS1 (LIM zinc finger domain containing 1)
- TMPRSS9 (transmembrane serine protease 9)
- GABBR2 (gamma-aminobutyric acid type B receptor subunit 2)
- EFEMP2 (EGF-like fibulin extracellular matrix protein 2)
- MEIS1 (Meis homeobox 1)
- VPS18 (VPS18 core subunit of CORVET and HOPS complexes)
- TOM1L2 (target of myb1 like 2 membrane trafficking protein)
- GTF3C5 (general transcription factor IIIC subunit 5)
- KCTD15 (potassium channel tetramerization domain containing 15)
- ALG13 (ALG13 UDP-N-acetylglucosaminyltransferase subunit)
- STAMBPL1 (STAM binding protein like 1)
- FBP1 (fructose-bisphosphatase 1)
- PELI3 (pellino E3 ubiquitin protein ligase family member 3)
- MRPL47 (mitochondrial ribosomal protein L47)
- NCKAP1 (NCK associated protein 1)
- ANXA3 (annexin A3)
- EXOSC6 (exosome component 6)
- ZFHX2 (zinc finger homeobox 2)
- PARVA (parvin alpha)
- SYN2 (synapsin II)
- TAPT1 (transmembrane anterior posterior transformation 1)
- FBRS (fibrosin)
- FAM120C (family with sequence similarity 120 member C)
- THAP1 (THAP domain containing 1)
- CLTCL1 (clathrin heavy chain like 1)
